CPC006 PC3 6H-bi 2536-10.0
Homo sapiens, Enrichr library LINCS L1000 Chem Pert

Set type: genes differentially expressed after treatment with a drug or compound
Resource: https://clue.io/

Up-regulated or higher (186):
AASS, ABI2, ABR, ACTL8, AGBL5, AHCYL2, AHNAK, AIRIM, AK2, AKAP8L, AKR1C2, ALAD, ALDH1A3, ANGEL2, ANKRA2, ANKRD40CL, ANXA11, AOX1, AP1S1, AP1S2, APBB2, APOE, APPBP2, APRT, AQP1,
ARF3, ARHGAP28, ARHGAP33, ARHGAP35, ASGR2, ATAD2, ATP2B2, ATP5PF, ATXN2L, AURKA, AURKB, BAP1, BAX, BCL7C, BCLAF1, BMP2, BRCA2, BTN2A2, C11orf71, C1QA, C2CD2L, C2CD5, C5, CA12, CA4,
CALD1, CALU, CAMK2B, CAPG, CAPN10, CAPN9, CCDC59, CCDC91, CCND1, CCND2, CCR9, CD4, CDC40, CDC5L, CDS2, CEP68, CFH, CLEC16A, CLOCK, CLU, CNOT3, CNOT8, COL1A1, CRIM1, CRISP1,
CWH43, DBH, DCLK1, DDX28, DDX52, DHRS12, DICER1, DLGAP4, DNASE1L3, DNMT3L, EI24, EN1, ENDOU, ENPP1, ENSA, EPOR, FAIM, FAM182B, FOXC2, FYN, GET3, GGA2, GK, GM2A, GNAI3,
GNAQ, GTF2E2, GULP1, HDAC6, HSP90B1, HSPA1L, HTR5A, ICAM2, IER3IP1, IFI44L, IFNGR1, IGFBP1, IGHM, IL22RA1, ISYNA1, ITCH, ITIH3, ITPR1, JUN, KCND3, KCNQ2, KCTD14, KIF15, LAMB4, LAMP2,
LAP3, LHFPL6, LILRB3, MIA2, NABP1, NEU2, NFIB, NIBAN1, NOP14-AS1, NOTCH1, NOTCH2, NOX4, NPHS1, NPTN, NPTX1, NQO2, NR0B1, NR0B2, ODR4, OGFRL1, OR1D2, P4HA2, PGGT1B, PHGDH, PIGF,
PIN1P1, PKLR, PLPBP, PPFIBP2, PPIA, PRCP, PRDM16, PROM1, PSMG1, PTPN21, REEP5, RSU1, SIRT3, SRCAP, TAF4, TCP11L1, TEDC2, TEK, TFPI, TGM2, TLCD3A, TMEM177, TMEM97, UBE2C, VWA7,
WASHC3, XK, ZC3H7B, ZNF407, ZNF586, ZNF783, ZNF79, ZNF91, ZNHIT2, ZNHIT3, ZNHIT6

Down-regulated or lower (92):
AASDHPPT, ABHD17A, ACTR2, ADAM12, ADCY2, ADRB3, AKR1C1, ALDH3B1, ALMS1, ANKHD1, ARHGAP15, ARID4B, ASB4, ASMT, ATF1, ATP5MG, ATRX, AURKA, BAHCC1, BFAR, BMP7, C2CD2, CABIN1, CADM4, CALM1,
CAPZB, CASP3, CD86, CDK5RAP3, CENPM, CHRNG, CISD1, CLDN7, CLIC3, CLINT1, COPB2, CRISP3, CRK, CTTN, CYB5A, DAXX, DCTN5, DDIT4, DMAC2L, DNAJC4, DTX3, DUSP1, ECD, EHD1, EIF2B1,
EIF4E, EML3, EPRS1, ERAP1, FBN2, GABRR2, GAR1, GATA3, GBP1, GNA15, GNPDA1, GORASP2, GPR161, HFE, HILPDA, HNRNPH3, HROB, IFNA2, ITSN1, JMJD6, LPGAT1, LRRC15, LSM5, MVB12B, NOS3,
NPRL2, NRAS, NUSAP1, PCM1, PHKB, PLA2G15, PPP1R17, PRR15L, PTPRK, PUM2, RAE1, RFX5, RPL39L, RPN1, TP53BP1, TRAPPC6A, USP14
